# ethoxyquin-3846

Organism: Homo sapiens
Source: Harmonizome dataset CMAP Signatures of Differentially Expressed Genes for Small Molecules
Set type: small molecule perturbation
Association: gene-small molecule associations by differential expression of gene following small molecule perturbation
Measurement: gene expression by microarray

Increased expression (100):
- ADD2 (adducin 2)
- ADGRG1 (adhesion G protein-coupled receptor G1)
- AKT2 (AKT serine/threonine kinase 2)
- ALDH3A1 (aldehyde dehydrogenase 3 family member A1)
- APOC1 (apolipoprotein C1)
- APOL3 (apolipoprotein L3)
- ATF3 (activating transcription factor 3)
- ATP11A (ATPase phospholipid transporting 11A)
- BTG2 (BTG anti-proliferation factor 2)
- CAMKK2 (calcium/calmodulin dependent protein kinase kinase 2)
- CASP1 (caspase 1)
- CHST5 (carbohydrate sulfotransferase 5)
- CLGN (calmegin)
- COL1A1 (collagen type I alpha 1 chain)
- COPA (coat protein complex I subunit alpha)
- CSF2RA (colony stimulating factor 2 receptor subunit alpha)
- CSGALNACT1 (chondroitin sulfate N-acetylgalactosaminyltransferase 1)
- DAPK3 (death associated protein kinase 3)
- DIAPH2-AS1 (DIAPH2 antisense RNA 1)
- DNPH1 (2'-deoxynucleoside 5'-phosphate N-hydrolase 1)
- DSC2 (desmocollin 2)
- DST (dystonin)
- ECEL1 (endothelin converting enzyme like 1)
- FADS2 (fatty acid desaturase 2)
- FCMR (Fc mu receptor)
- FGF6 (fibroblast growth factor 6)
- FHL1 (four and a half LIM domains 1)
- FOSL2 (FOS like 2, AP-1 transcription factor subunit)
- FRAS1 (Fraser extracellular matrix complex subunit 1)
- GNRHR (gonadotropin releasing hormone receptor)
- GPR137 (G protein-coupled receptor 137)
- HFE (homeostatic iron regulator)
- HMOX1 (heme oxygenase 1)
- HNRNPM (heterogeneous nuclear ribonucleoprotein M)
- HOXA7 (homeobox A7)
- ICOSLG (inducible T cell costimulator ligand)
- IFIT1 (interferon induced protein with tetratricopeptide repeats 1)
- IL6ST (interleukin 6 cytokine family signal transducer)
- INHBE (inhibin subunit beta E)
- KLHL22 (kelch like family member 22)
- LAMP1 (lysosome associated membrane protein 1)
- LHX2 (LIM homeobox 2)
- LSS (lanosterol synthase)
- MADCAM1 (mucosal vascular addressin cell adhesion molecule 1)
- MAPK10 (mitogen-activated protein kinase 10)
- MAPK14 (mitogen-activated protein kinase 14)
- MAPRE3 (microtubule associated protein RP/EB family member 3)
- MCAM (melanoma cell adhesion molecule)
- MMP16 (matrix metallopeptidase 16)
- NDOR1 (NADPH dependent diflavin oxidoreductase 1)
- NOX5 (NADPH oxidase 5)
- NTN3 (netrin 3)
- OASL (2'-5'-oligoadenylate synthetase like)
- OXCT2 (3-oxoacid CoA-transferase 2)
- PAIP2B (poly(A) binding protein interacting protein 2B)
- PKNOX1 (PBX/knotted 1 homeobox 1)
- PLA2G4C (phospholipase A2 group IVC)
- PLK3 (polo like kinase 3)
- PLXNB3 (plexin B3)
- PRM1 (protamine 1)
- PTCRA (pre T cell antigen receptor alpha)
- PTPN11 (protein tyrosine phosphatase non-receptor type 11)
- RAB40A (RAB40A, member RAS oncogene family)
- RB1 (RB transcriptional corepressor 1)
- RCAN3 (regulator of calcineurin 3)
- RPL23AP53 (ribosomal protein L23a pseudogene 53)
- RRN3P1 (RRN3 pseudogene 1)
- RUNX1 (RUNX family transcription factor 1)
- RUNX1T1 (RUNX1 partner transcriptional co-repressor 1)
- SCN8A (sodium voltage-gated channel alpha subunit 8)
- SERHL2 (serine hydrolase like 2)
- SLC12A4 (solute carrier family 12 member 4)
- SLC16A3 (solute carrier family 16 member 3)
- SLC24A1 (solute carrier family 24 member 1)
- SLC48A1 (solute carrier family 48 member 1)
- SLC66A3 (solute carrier family 66 member 3)
- SLC7A11 (solute carrier family 7 member 11)
- SOX4 (SRY-box transcription factor 4)
- SP1 (Sp1 transcription factor)
- SPEG (striated muscle enriched protein kinase)
- ST6GAL1 (ST6 beta-galactoside alpha-2,6-sialyltransferase 1)
- ST7L (suppression of tumorigenicity 7 like)
- TAPBP (TAP binding protein)
- TBC1D22B (TBC1 domain family member 22B)
- TBL2 (transducin beta like 2)
- TESMIN (testis expressed metallothionein like protein)
- THTPA (thiamine triphosphatase)
- TM2D1 (TM2 domain containing 1)
- TMOD2 (tropomodulin 2)
- TMPRSS2 (transmembrane serine protease 2)
- TMX4 (thioredoxin related transmembrane protein 4)
- TNPO2 (transportin 2)
- TPMT (thiopurine S-methyltransferase)
- TRIM15 (tripartite motif containing 15)
- UBE3A (ubiquitin protein ligase E3A)
- UTRN (utrophin)
- VEGFA (vascular endothelial growth factor A)
- VNN2 (vanin 2)
- WDFY3 (WD repeat and FYVE domain containing 3)
- ZNF507 (zinc finger protein 507)

Decreased expression (95):
- PLAAT4 (phospholipase A and acyltransferase 4)
- B3GNT4 (UDP-GlcNAc:betaGal beta-1,3-N-acetylglucosaminyltransferase 4)
- H2AC13 (H2A clustered histone 13)
- NXPH4 (neurexophilin 4)
- GEMIN8 (gem nuclear organelle associated protein 8)
- BIRC7 (baculoviral IAP repeat containing 7)
- C19orf73 (chromosome 19 open reading frame 73)
- PLEKHO1 (pleckstrin homology domain containing O1)
- DCBLD2 (discoidin, CUB and LCCL domain containing 2)
- C22orf46P (chromosome 22 open reading frame 46, pseudogene)
- BTBD8 (BTB domain containing 8)
- DCAF4 (DDB1 and CUL4 associated factor 4)
- USP27X (ubiquitin specific peptidase 27 X-linked)
- ACTL8 (actin like 8)
- ZNF286A (zinc finger protein 286A)
- ZSCAN2 (zinc finger and SCAN domain containing 2)
- C4BPA (complement component 4 binding protein alpha)
- EMSY (EMSY transcriptional repressor, BRCA2 interacting)
- IGFBP6 (insulin like growth factor binding protein 6)
- DAPP1 (dual adaptor of phosphotyrosine and 3-phosphoinositides 1)
- GPT (glutamic--pyruvic transaminase)
- H2AC14 (H2A clustered histone 14)
- GNL1 (G protein nucleolar 1)
- IFI6 (interferon alpha inducible protein 6)
- RAD54L2 (RAD54 like 2)
- FFAR2 (free fatty acid receptor 2)
- ZNF358 (zinc finger protein 358)
- ZNF212 (zinc finger protein 212)
- ZNF574 (zinc finger protein 574)
- PRELID3A (PRELI domain containing 3A)
- SHARPIN (SHANK associated RH domain interactor)
- TFF2 (trefoil factor 2)
- CNGB3 (cyclic nucleotide gated channel subunit beta 3)
- FHIP2B (FHF complex subunit HOOK interacting protein 2B)
- ALOX15 (arachidonate 15-lipoxygenase)
- ENO3 (enolase 3)
- TMEM120B (transmembrane protein 120B)
- PRKCE (protein kinase C epsilon)
- H4C3 (H4 clustered histone 3)
- PLEKHS1 (pleckstrin homology domain containing S1)
- SLPI (secretory leukocyte peptidase inhibitor)
- PACS1 (phosphofurin acidic cluster sorting protein 1)
- ALPK1 (alpha kinase 1)
- C5 (complement C5)
- IFT54 (intraflagellar transport 54)
- ARHGEF26 (Rho guanine nucleotide exchange factor 26)
- RAB36 (RAB36, member RAS oncogene family)
- VPS9D1 (VPS9 domain containing 1)
- CCNO (cyclin O)
- MMP3 (matrix metallopeptidase 3)
- POLR3D (RNA polymerase III subunit D)
- CTNNB1 (catenin beta 1)
- PIM2 (Pim-2 proto-oncogene, serine/threonine kinase)
- SLC9A1 (solute carrier family 9 member A1)
- VASH1 (vasohibin 1)
- H1-5 (H1.5 linker histone, cluster member)
- KRT15 (keratin 15)
- TOM1 (target of myb1 membrane trafficking protein)
- LCP1 (lymphocyte cytosolic protein 1)
- TOR4A (torsin family 4 member A)
- HTR1E (5-hydroxytryptamine receptor 1E)
- FXYD5 (FXYD domain containing ion transport regulator 5)
- EMID1 (EMI domain containing 1)
- LOC390998
- DYM (dymeclin)
- SLC7A9 (solute carrier family 7 member 9)
- RSPH14 (radial spoke head 14 homolog)
- WFDC2 (WAP four-disulfide core domain 2)
- CBX8 (chromobox 8)
- YY2 (YY2 transcription factor)
- ZC3H3 (zinc finger CCCH-type containing 3)
- ZDHHC14 (zDHHC palmitoyltransferase 14)
- TRIM68 (tripartite motif containing 68)
- H2AC16 (H2A clustered histone 16)
- CCDC9 (coiled-coil domain containing 9)
- EGFL7 (EGF like domain multiple 7)
- MAST3 (microtubule associated serine/threonine kinase 3)
- SLC12A6 (solute carrier family 12 member 6)
- IFNA14 (interferon alpha 14)
- UPK3B (uroplakin 3B)
- TRPV1 (transient receptor potential cation channel subfamily V member 1)
- ZBTB22 (zinc finger and BTB domain containing 22)
- DFFB (DNA fragmentation factor subunit beta)
- ANKH (ANKH inorganic pyrophosphate transport regulator)
- TBL1Y (transducin beta like 1 Y-linked)
- DEPDC5 (DEP domain containing 5, GATOR1 subcomplex subunit)
- ZMAT4 (zinc finger matrin-type 4)
- ZNF747 (zinc finger protein 747)
- PTPRS (protein tyrosine phosphatase receptor type S)
- TAOK1 (TAO kinase 1)
- ACADS (acyl-CoA dehydrogenase short chain)
- MAP1S (microtubule associated protein 1S)
- RAB3A (RAB3A, member RAS oncogene family)
- ADCY7 (adenylate cyclase 7)
- RHBDF2 (rhomboid 5 homolog 2)
